Set: Htt Knock-in mouse GSE26001 sample 2940
Species: Mus musculus
Database: Enrichr library Gene Perturbations from GEO
Study: GSE26001
Set type: genes differentially expressed after knockdown, knockout, mutation or overexpression of the named gene
Resource: http://www.ncbi.nlm.nih.gov/geo/

Up-regulated or higher (454):
Erap1, Reep3, B2m, Jmjd4, Ugt8a, Pim2, Ankrd50, Cldn6, Tmem47, Insig1, Cnn1, Comt, Rhpn2, Plch1, Shroom4, Timm8a2, LHFP, Tnfrsf12a, Parp12, Dmrtc1c2, Igf2, Selenon, Parva, Bnip3, Efemp1,
Magohb, Diaph2, Serpinh1, Irf1, Sos2, Morc4, Slc39a8, Tmcc3, Shb, Lefty1, Ybx2, Jun, Chst15, Serpine1, Ifi35, Slc25a24, Ets1, Epb41l5, H19, Sall2, Ubtd2, Nrep, Cdc42ep1, Kcnk1, Rras,
Otx2, Zfp608, Fthl17-ps1, Actc1, Dsc2, Plekhg2, Clcn4, Moxd1, Rab34, Vwa5a, 1700013H16Rik, Pnma5, AI661453, Dppa3, App, 2610528J11Rik, Marveld2, Gm2897, S100a6, Fst, Greb1l, Myb, Sh3glb1, Flnb, Csrp1,
Snrpn, Prickle1, Irgm1, Eomes, Nnat, Perp, Rbms1, Anxa5, Lgals1, Cyct, Gsn, Cited1, Myh3, Trpv2, Vgll3, Marcks, Gm21283, Kpna4, Klhl13, 1700052K11Rik, Elovl4, Isg15, Hpn, Snhg14, Rhob,
Nrk, Tgtp1, Rnd3, Pphln1, Dbn1, Cast, Slc40a1, Calcoco2, 9930031P18Rik, Sfn, Pank3, Cldn7, Stard4, Klf6, Fmr1nb, Itga3, Col4a2, Bhlhe40, Susd4, Serinc5, Ccng1, Taf15, Acsl4, Fosl2, Errfi1,
Pls3, Pcdh1, Ddx3y, Coch, Tagln, Pkdcc, Tent5b, Zscan4a, Tlcd3a, 9630010G10Rik, Sesn3, Rnf128, Epb41l3, Dnmt3b, Gca, Nes, Psmb9, Bmp8b, Nefl, Gm15085, Zyx, Cited2, Sertad2, Rhbdf1, Igtp,
Reep5, Tead3, Gbp3, Meioc, Plin2, Gpx3, Tpbg, Kif1a, Plaur, Erdr1x, Ddit4, Gng12, D3Ertd740e, Cav1, Psors1c2, A130064L14RIK, Gabrb3, Lmo4, Sprr2a2, Thbs1, Psmb8, Gja1, Rdh10, Zfp354c, Cd99,
B830008J18RIK, Plk2, Golph3, Mfap3l, Prss8, Fhl2, Nxf3, Tex19.1, P4ha2, Krt19, Specc1, Alyreffm10, Vrtn, Cnn2, Unc5b, Wls, Actn2, Gbp2b, Pex2, AA409587, Magel2, Malat1, Ptpn14, C77648, Ptpn9,
Arrb1, Id2, Ier3, Pxdc1, Yaf2, Prag1, Gng2, Pi4k2b, Elovl1, Igfbp3, Tgfb2, Pdpn, S100a11, Nudt11, Traf4, Ca2, H2-T22, Uba1y, Pde3b, Pou3f1, Stk26, Igfbp4, Dok2, Rbm43, Plekha2,
Sema3c, Phldb2, Fzd2, Clu, Lpar6, Tmem98, Pdlim2, Gbp7, Dusp14, Lad1, Unc45b, Pwwp3b, Dsel, Bmal2, Nt5c, Nab2, Wdr81, 9530029O12Rik, Cald1, Bbx, Tpm1, Tgfb1i1, Tec, Sertad4, Rhox2a,
Lpl, Rtl8a, Gatm, Cysltr1, Bpnt2, Rims1, Bach2, Cxcl16, Fgf13, Fgf5, Flnc, Sfrp2, 9130008F23Rik, Dsp, Phlda1, Ccdc25, Vgf, Tspan2, Prtg, Rftn1, Wnt4, Zfp146, Col7a1, Irf6, Nefm,
Cdh2, Ccn1, Cthrc1, Capn2, Adgrl2, Setd7, Ltb, Cd24a, Lrp2, Fam107b, Pm20d2, Gm3373, Smoc1, Aadat, Pgap1, Myo1c, Nmi, Xlr3b, H2-Q7, H4c3, Fndc3c1, Lpar4, Parp10, Stc2, Nox4, Tmem54,
Zic2, Ca4, 2900054C01Rik, Colec12, Hmgn3, Gm16233, Fgfbp1, Crabp2, Retreg1, Ahnak2, Samd4, Tpm4, Marchf8, Spdyaos, Glrx, Klf7, Ccn4, Tes, Nap1l2, Patl2, Sema3e, Tspan7, Cdkn1a, Rp2, Bst2,
Rab30, Fos, Baz1a, Usp26, Sprr2a1, Col5a1, Irs1, Dcaf12l1, Eif2s3y, Prom1, Ghr, Crym, Gpx8, Col1a2, Parp9, Fkbp10, Xlr4c, Tacstd2, Col1a1, Zdhhc2, Trim12c, Mmp2, Peg10, Dusp4, 9430034F23Rik,
Zdhhc9, Micall1, Wt1, Efnb2, Sox11, Acadvl, Mir22hg, Zswim6, Tax1bp3, Prss23, Tmem63a, Rhobtb3, Uty, Zfp946, Efhc2, Gm9564, Gulp1, Esrp1, Kctd12b, Irs2, Amotl2, Dusp3, Plscr3, Cyfip2, Gli3,
Krt8, Chd7, Nuak1, Tmem132a, Acsl5, Pitx2, Tcf7l1, Gpc3, Tapbp, Anxa1, Arl4c, Rgs10, Sh3bgrl, Irgm2, GM3626, Shroom2, Pfkfb3, Sp5, Card10, F3, Cdc50b, Dazl, Ptk7, Cdhr1, Anxa3,
Trp53i13, Tek, Myl9, Wipf2, Stbd1, Rimklb, Tgoln2, Lpp, Ms4a4d, Il33, Gpat2, Rdh11, Lefty2, Psme2, H3f3b, Lpar1, Dcxr, Rec114, Amfr, Tox3, Tro, Pramel3d, Ccn2, Itpripl2, Scml2,
Smim3, Zfp758, Pgap4, Pmp22, Zic5, Krt18, T, Dusp5, Ank, Galnt7, Map3k3, Magea9, Krt7, Acta1, Slc16a3, Gbp2, Lgalsl, Podxl, Glod5, Acot1, Notch3, Frmd4b, Pxdn, Itm2a, Galnt12,
LOC100504348, Amotl1, Serpine2

Down-regulated or lower (146):
- Ccdc112 (coiled-coil domain containing 112)
- Mir124a-1hg (Mir124-1 host gene (non-protein coding))
- Hspb6 (heat shock protein family B (small) member 6)
- Ildr1 (immunoglobulin-like domain containing receptor 1)
- BC028528 (cDNA sequence BC028528)
- Gjb5 (gap junction protein, beta 5)
- Myo1f (myosin IF)
- Hck (Hck proto-oncogene, Src family tyrosine kinase)
- Ak7 (adenylate kinase 7)
- Arhgap9 (Rho GTPase activating protein 9)
- Cisd3 (CDGSH iron sulfur domain 3)
- Parvb (parvin, beta)
- Gpt2 (glutamic pyruvate transaminase (alanine aminotransferase) 2)
- Fblim1 (filamin binding LIM protein 1)
- Itpka (inositol 1,4,5-trisphosphate 3-kinase A)
- Vegfc (vascular endothelial growth factor C)
- Gli2 (GLI-Kruppel family member GLI2)
- Grb10 (growth factor receptor bound protein 10)
- Fcgr2b (Fc receptor, IgG, low affinity IIb)
- Cpne5 (copine V)
- Raet1a (retinoic acid early transcript 1, alpha)
- Iqcg (IQ motif containing G)
- Msc (musculin)
- Hmces (5-hydroxymethylcytosine (hmC) binding, ES cell specific)
- Rlbp1 (retinaldehyde binding protein 1)
- Pou4f2 (POU domain, class 4, transcription factor 2)
- Ppm1j (protein phosphatase 1J)
- Spg11 (SPG11, spatacsin vesicle trafficking associated)
- 1700019A02Rik (RIKEN cDNA 1700019A02 gene)
- Ccnd2 (cyclin D2)
- Clmb (calcimembrin)
- Spink1 (serine peptidase inhibitor, Kazal type 1)
- M1ap (meiosis 1 associated protein)
- Tgm1 (transglutaminase 1, K polypeptide)
- Shisa2 (shisa family member 2)
- Trib3 (tribbles pseudokinase 3)
- Pop4 (processing of precursor 4, ribonuclease P/MRP family, (S. cerevisiae))
- Fzd5 (frizzled class receptor 5)
- Igsf21 (immunoglobulin superfamily, member 21)
- Snord89 (small nucleolar RNA, C/D box 89)
- Rasgrp2 (RAS, guanyl releasing protein 2)
- Ift70b (intraflagellar transport 70B)
- Mras (muscle and microspikes RAS)
- Fbxo2 (F-box protein 2)
- Spire2 (spire type actin nucleation factor 2)
- Hal (histidine ammonia lyase)
- F630007L15Rik (RIKEN cDNA F630007L15 gene)
- Gli1 (GLI-Kruppel family member GLI1)
- D17H6S56E-5 (DNA segment, Chr 17, human D6S56E 5)
- Exoc3l (exocyst complex component 3-like)
- Notum (notum palmitoleoyl-protein carboxylesterase)
- Phf11d (PHD finger protein 11D)
- Gbx2 (gastrulation brain homeobox 2)
- Zfp704 (zinc finger protein 704)
- Stk31 (serine threonine kinase 31)
- Poglut1 (protein O-glucosyltransferase 1)
- Aplp1 (amyloid beta precursor like protein 1)
- Mylpf (myosin light chain, phosphorylatable, fast skeletal muscle)
- Sdr39u1 (short chain dehydrogenase/reductase family 39U, member 1)
- Bcl3 (B cell leukemia/lymphoma 3)
- Gjb3 (gap junction protein, beta 3)
- Sult6b1 (sulfotransferase family, cytosolic, 6B, member 1)
- Etv4 (ets variant 4)
- 4930526L06Rik (RIKEN cDNA 4930526L06 gene)
- Bdh2 (3-hydroxybutyrate dehydrogenase, type 2)
- Tdrp (testis development related protein)
- Tcf15 (transcription factor 15)
- Slc29a1 (solute carrier family 29 (nucleoside transporters), member 1)
- Psma8 (proteasome subunit alpha 8)
- Gpsm3 (G-protein signalling modulator 3 (AGS3-like, C. elegans))
- Kank4 (KN motif and ankyrin repeat domains 4)
- Ooep (oocyte expressed protein)
- Nkx6-3 (NK6 homeobox 3)
- Slc30a2 (solute carrier family 30 (zinc transporter), member 2)
- Polr3gl (polymerase (RNA) III (DNA directed) polypeptide G like)
- Gsta3 (glutathione S-transferase, alpha 3)
- Epas1 (endothelial PAS domain protein 1)
- Tcl1 (T cell lymphoma breakpoint 1)
- Dapp1 (dual adaptor for phosphotyrosine and 3-phosphoinositides 1)
- Sh3bp1 (SH3-domain binding protein 1)
- Kcnk5 (potassium channel, subfamily K, member 5)
- Lrrc34 (leucine rich repeat containing 34)
- 3110040N11Rik (RIKEN cDNA 3110040N11 gene)
- Cryl1 (crystallin, lambda 1)
- Def6 (differentially expressed in FDCP 6)
- Tfeb (transcription factor EB)
- Tle5 (TLE family member 5, transcriptional modulator)
- Kdelr3 (KDEL (Lys-Asp-Glu-Leu) endoplasmic reticulum protein retention receptor 3)
- Prune2 (prune homolog 2)
- Kifc3 (kinesin family member C3)
- Fam178b (family with sequence similarity 178, member B)
- Srgn (serglycin)
- Ceacam1 (CEA cell adhesion molecule 1)
- Bmp4 (bone morphogenetic protein 4)
- Prdm14 (PR domain containing 14)
- Slc47a1 (solute carrier family 47, member 1)
- Gprc5b (G protein-coupled receptor, family C, group 5, member B)
- E2f2 (E2F transcription factor 2)
- D1Pas1 (DNA segment, Chr 1, Pasteur Institute 1)
- Rarg (retinoic acid receptor, gamma)
- Adgrd1 (adhesion G protein-coupled receptor D1)
- Npr1 (natriuretic peptide receptor 1)
- Klf15 (Kruppel-like transcription factor 15)
- Pcolce (procollagen C-endopeptidase enhancer protein)
- Kif26a (kinesin family member 26A)
- Grtp1 (GH regulated TBC protein 1)
- GM10047
- Inhbb (inhibin beta-B)
- Stmn3 (stathmin-like 3)
- Tamalin (trafficking regulator and scaffold protein tamalin)
- Eddm13 (epididymal protein 13)
- Porcn (porcupine O-acyltransferase)
- Mymx (myomixer, myoblast fusion factor)
- Ssbp4 (single stranded DNA binding protein 4)
- Trf (transferrin)
- Septin1 (septin 1)
- Mlh3 (mutL homolog 3)
- Pros1 (protein S (alpha))
- 2310030G06Rik (RIKEN cDNA 2310030G06 gene)
- Ly75 (lymphocyte antigen 75)
- Sfrp1 (secreted frizzled-related protein 1)
- Esrrb (estrogen related receptor, beta)
- Cotl1 (coactosin like F-actin binding protein 1)
- Stag3 (STAG3 cohesin complex component)
- 4930444M15Rik (RIKEN cDNA 4930444M15 gene)
- Mcf2l (mcf.2 transforming sequence-like)
- Tcea3 (transcription elongation factor A (SII), 3)
- Zfp532 (zinc finger protein 532)
- Serpinb6c (serine (or cysteine) peptidase inhibitor, clade B, member 6c)
- Sgms2 (sphingomyelin synthase 2)
- Map10 (microtubule-associated protein 10)
- Smarcd3 (SWI/SNF related BAF chromatin remodeling complex subunit D3)
- Ankrd35 (ankyrin repeat domain 35)
- Sema4a (sema domain, immunoglobulin domain (Ig), transmembrane domain (TM) and short cytoplasmic domain, (semaphorin) 4A)
- Zfp423 (zinc finger protein 423)
- Gm6756 (predicted gene 6756)
- Trim63 (tripartite motif-containing 63)
- Khdc3 (KH domain containing 3, subcortical maternal complex member)
- Hsd17b14 (hydroxysteroid (17-beta) dehydrogenase 14)
- 2610318N02Rik (RIKEN cDNA 2610318N02 gene)
- Ntn1 (netrin 1)
- Tgfbi (transforming growth factor, beta induced)
- Triml1 (tripartite motif family-like 1)
- Clgn (calmegin)
- Skor1 (SKI family transcriptional corepressor 1)
- Ech1 (enoyl coenzyme A hydratase 1, peroxisomal)
